Gene set: TMOD4
Species: Homo sapiens
Database: Harmonizome dataset LINCS L1000 CMAP CRISPR Knockout Consensus Signatures
Description: tropomodulin 4 (muscle).  (NCBI Entrez Gene Database, 29765)
Link: https://ncbi.nlm.nih.gov/gene/29765
Set type: gene perturbation
Association: gene-gene associations by differential expression of gene A following perturbation of gene B
Measurement: gene expression by L1000 assay

Increased expression (249):
ZDHHC6 MAP7 POLG2 SERPINE2 GJA1 CXCL13 LGALS2 TOX3 VCAM1 DNAJA3 MARCKSL1 NEAT1 SPINK2 PGAM1 HLTF PLXNC1 FSTL1 GATM CALD1 DSP CD69 CITED2 SULT1C2 CDC20 CXCL9
CD200 RAD23B SOX9 PMEL PMP22 CNN3 TYMS CA2 ADAM28 SERPINB2 DNAJC12 CXCL11 SLC37A4 MPO TBC1D4 SRC RNASE6 CD84 EPHX2 ACTN1 DCK TRIB2 RBM47 GBP1 SLC26A3
ADAMDEC1 MBD1 RSRP1 AKR7A3 FOS TOM1L1 TMEM158 LGR4 PAK1 SELL LRRC15 ADARB1 PHACTR2 HMGB2 APOBEC3G GALNT10 DCT PCK1 THY1 GLUD2 MMP12 MAF IGSF6 ARPC1A TNFSF4
ID4 TRMT11 PLOD2 ALG6 CCNL2 ODC1 GOLM1 TYR COL5A1 NUSAP1 REEP5 EREG MPC2 SLC39A14 PLS1 FAM162A ANKRD10 CCNG2 ALDH6A1 PNMA1 SPINK1 GNG12 PCLAF PFKL AKR7A2
PDIA3 RALGDS PRKAR2B METTL3 TNIK CRYL1 AGR2 UBL3 PFKP PRP4K RPS5 MYB GLUD1 CPA3 TRIM37 FUBP1 HHEX GRAMD4 DUSP5 PREPL CLEC7A A1CF PTTG1 LTF CST7
DMTF1 HSD17B2 TMEM106B PTP4A1 SUCLG1 FABP1 GALNT12 PLPP3 ZBTB18 PLAU ELP1 SET TGIF1 MICAL2 HPRT1 PNN CPS1 CLC FST SLC27A2 HPGD LGR5 RAB32 PILRB LAPTM4B
BANK1 PAXBP1 CD36 FGL2 ENC1 PLAGL1 CCL19 TPSAB1 ITGA6 PNISR INSIG1 PDK3 TCF7L2 IQGAP2 IDO1 PRUNE1 MYLIP ZEB2 DPY19L1 ZWINT IRF8 PCYOX1L SPTSSA CNTNAP2 RNF130
DDAH1 HBD BTN2A1 MARCKS TFEC AGAP1 RHOBTB1 ATP8A1 SLC16A1 ADCY2 SKAP2 LOX ACSL5 HDGFL3 UXT AGPAT1 CHPT1 THAP9-AS1 RCN2 FAM30A FEZ2 ALDOA ENTR1 APOM CXCL10
TMEM126B SLC5A6 RANBP1 HIRA HSD17B8 CAPZB ITGB3BP S100P IL18 GZMK LXN ASPH GLO1 ZNF518A TLE4 ASB13 RHOBTB3 NID2 HMGN1 SEPTIN11 NPC2 OARD1 ROPN1B RASA1 NAV2
CDH11 FAM216A LYST DDX17 IMPA2 SNCA DHRS11 XIC COL10A1 VPS13A NEDD4 LMNB1 RESF1 PRDX4 DOCK10 CASP1 EML4 SMURF2 VEGFC ENO1 LSP1 JARID2 MAP3K5 SATB2

Decreased expression (250):
AQP3, CYP4B1, SYNGR3, SCGB1A1, MT1M, MSLN, CHRDL1, NIBAN1, G0S2, RGCC, MT1X, CHI3L1, FAM107A, MX1, TNFSF10, ARG2, LCP1, KLK11, CES1, UCP2, COX7A1, FGFR1, MT1E, TM9SF3, BTG2,
SYNM, LYPD1, EMP2, NEFH, PLLP, IFI27, SLC43A3, VWF, CD40, MT1HL1, ARMCX2, EEF1A2, CDH3, CLDN5, WFDC2, NLGN4X, SLPI, IL1B, FMO2, MKNK2, OXTR, DEFB1, AQP1, PIP, GRK5,
ADGRG2, GPX3, RAB21, KRT15, GPX7, S100A11, ISG15, TGFBR3, CRYAB, HOMER1, TCIM, MT1F, IFI16, TACSTD2, PDZD2, MUC16, PELI1, L1CAM, MMP2, CACNA2D2, TNS1, BCAT1, FOLR1, CYP1A1, RPS4Y1,
RFTN1, ESR1, TFAP2C, UCHL1, CHST1, USP7, NPTX2, GPNMB, SERPINA1, FABP6, TGFA, MME, CASP10, TSPYL5, A2M, CNOT4, CADM1, SHB, LAMP3, CYB5R2, SLC34A2, GPRC5A, PTHLH, SLCO3A1, NES,
KRT14, CYBA, MDK, SFTPD, SYBU, LAMB3, MMP7, HSPB8, TP63, TMBIM1, PRUNE2, ACSL1, NRIP3, SLC24A3, ST14, ARMCX1, TXNIP, C1orf54, LPCAT1, TNFAIP3, MYL9, HSPA1A, PMEPA1, MYH11, SCNN1A,
MT1H, SLC35G2, TAC1, MAPK13, ADIRF, ALOX5, FZD10, TCN1, FRY, TMEM100, ADGRL2, CXCL8, MX2, RRAS2, RAB11FIP1, HOXC10, NELL2, CLDN10, RRAD, RET, PIK3IP1, PLCB1, LTBP2, MYH10, SCGB2A1,
SPOCK2, TBC1D15, RUNX1, CCND3, GYPC, PALMD, STATH, CCL4, SLC12A2, ELOVL4, IL6, USP9X, MT2A, NOL3, DEGS1, MT1G, LAMC2, MAGEA12, TPPP3, ACAT2, SFTPA2, PLEKHM1, CD93, TUBB2B, GALNT6,
ARHGDIB, NPR1, BCAS1, STEAP3, SASH1, CFD, TMSB15A, CDH6, LMCD1, SOD3, FCN3, APOD, ARHGEF3, ANOS1, AOPEP, CAVIN3, PIK3C2B, SERPINA3, PPP2R3A, SLC7A11, GPC3, EPN2, CDCP1, TNFRSF21, MYBL2,
TRIM36, ACAA1, DLK1, CYP2B6, IL1R1, MMP10, UBE2B, COL9A2, SMC1A, KRT13, PDE4A, FEZ1, CFH, CYP1B1, TWIST1, THBD, TACC2, INSR, SPRR3, COQ8A, EGR2, TRPS1, IGFBP2, PLTP, MAL,
PCSK1N, LARP6, EFNA1, RPS6KA2, WDTC1, HBEGF, RBM38, SNX11, KLK10, MOXD1, CNOT2, CAV2, BPIFA1, ALOX15B, IPO13, WIPI1, SV2C, PTK2, DES, AMPD3, MCAM, PUDP, MAGED2, VSIG4, CORO1A
